Set: MCF7 SRT1720 HCL 100NM 24H
Species: Homo sapiens
Database: Enrichr library Sciplex Drug Perturbation Signatures 2025
Set type: genes differentially expressed after treatment with a drug or compound
Resource: https://jaspar.elixir.no/

Up-regulated or higher (499):
AATF, ABCA12, ABHD12, ACTG1, ADAMTS19, ADCY9, ADGRL1, ADRM1, AGTPBP1, AHCTF1, AKAP9, ALS2, AMBRA1, ANAPC5, ANKMY1, ANKRD50, ANLN, ANXA2, ANXA4, AOPEP, AP2M1, AP2S1, APOD, ARB2A, ARF1,
ARHGAP12, ARHGEF3, ARL15, ARMC9, ARRB1, ARTN, ASXL2, ATG4B, ATG9A, ATP13A3, ATP1A4, ATP2A3, ATP2B1, ATP2B4, ATP5F1B, ATP5MC1, ATP6V0B, ATP6V0D1, ATP6V0E1, ATP6V1G1, ATXN2, ATXN7, AUTS2, BACE1, BASP1,
BBLN, BICD2, BIRC6, BLTP2, BMPR1A, BOD1L1, BRD2, BRI3BP, BRWD1, BSG, BTBD7, CA12, CALCR, CALM1, CALR, CAMKK2, CAMSAP2, CAMTA1, CANT1, CAPNS1, CASK, CD24, CD81, CDC123, CDC42BPA,
CDC42SE1, CELSR1, CENPF, CEP128, CHCHD2, CHCHD6, CHLSN, CLDN3, CLDN4, CLPTM1, CLPX, CLTB, CLTC, CNOT1, COG5, COMMD10, COX6B1, CSNK1G2, CST3, CTNND2, CTSA, CTSD, CUX1, CXXC5, CYB561,
CYBA, CYRIB, DAAM1, DAG1, DCAF7, DCBLD2, DCLK1, DDOST, DDRGK1, DERL1, DERL2, DGKH, DHCR24, DHCR7, DHX33, DHX9, DIAPH1, DIAPH2, DIP2B, DIS3L2, DKK1, DLGAP3, DNAJC5, DOCK4, DOCK8,
DPP8, DROSHA, DTNA, DTNBP1, EDA, EEF1A2, EIF4B, EIF4G1, EIF4G2, ELF2, ELOB, ELP2, EMC3, ENO1, ENOX2, ENPP1, EP300, EPB41L5, ERBB4, ERC2, ETFA, EXOC4, FAF1, FAM222B, FBXO31,
FBXW11, FBXW7, FIS1, FLNA, FNBP4, FOXA1, FOXK2, FOXN3, FTL, FTSJ3, FUT8, GALNT1, GANAB, GAPDH, GBE1, GIGYF2, GIPC1, GLTP, GNA14, GNAS, GPR160, GPRC5A, GRB2, GRINA, GRTP1,
GTPBP4, H3-3B, HECTD1, HECTD4, HELLS, HELZ, HERC2, HERC4, HIBCH, HNRNPAB, HNRNPK, HNRNPM, HS6ST3, HSP90AB1, HSPA5, HSPA9, HTATSF1, HYOU1, IER3, ILRUN, IMMP2L, IMMT, INSR, IREB2, ITGB4,
ITGB5, JAK1, JMJD1C, KARS1, KDELR1, KDELR2, KDM2A, KIAA1217, KLHDC10, KLHL5, KMT2A, KPNA4, KPNB1, KRIT1, KRT18, KRT19, KTN1, KYNU, L2HGDH, LARGE1, LARP4, LCORL, LITAF, LMNB2, LOC102724023,
LOC112694756, LONP1, LRP8, LRRC58, LRRFIP1, LUC7L, LY6E, MACF1, MAN2A1, MAP7D3, MAPK9, MAPT, MARK3, MAVS, MBD5, MCL1, MCMBP, MED13, MED14, MEF2A, METRN, MFHAS1, MLLT10, MON2, MPP2,
MRPS11, MRPS18B, MRTFB, MSI2, MTDH, MTPN, MYO1E, MYO9B, MZT2A, N4BP3, NAA25, NCAM2, NCAPG2, NCOA3, NELFCD, NEMF, NF1, NFATC3, NHERF1, NIN, NPAS2, NPC1, NPEPPS, NPRL3, NRG3,
NRP1, NT5C2, NUDT3, NUP153, OCIAD1, OGA, OS9, P4HB, PAAF1, PABPC1, PACS2, PALS1, PAPOLA, PAPSS1, PARK7, PATJ, PBX1, PCBP2, PCDH7, PCM1, PCNX1, PDE6D, PDIA6, PDPR, PDS5B,
PFKFB3, PFN1, PGRMC2, PHACTR2, PIP5K1A, PKM, PKN2, PLCB1, PLXNA4, PLXND1, POLR1A, POTEF, PPIB, PPM1H, PPP1R14B, PPP3CA, PPP6C, PRKCE, PRKCSH, PRKDC, PROC, PSMA7, PSMC3, PSMD1, PSMD2,
PSMD8, PTGES2, PTK2, PTPN12, PTPRF, PUM2, R3HDM1, RAB11FIP1, RAB1A, RAB33B, RAB35, RAB3D, RAD23B, RAD51C, RAD9A, RALGPS2, RAN, RAPGEF1, RBFOX2, RBM12B, RBM25, RBM47, RBM6, RBPMS, RC3H1,
RERE, REV3L, RHPN2, RILPL1, RNF130, RNF139, RNF38, RPL11, RPL12, RPL13A, RPL23A, RPL28, RPL37A, RPL5, RPL7A, RPL7L1, RPL8, RPLP0, RPLP2, RPS12, RPS15, RPS17, RPS19, RPS2, RPS21,
RPS27, RPS29, RPS3, RPS5, RPSA, RRP1B, RRP36, S100PBP, SART1, SATB2, SBNO1, SCAF11, SCFD1, SEC24D, SEC63, SEL1L, SEPTIN7, SERPINB6, SETD2, SEZ6L2, SFI1, SFTPA2, SFXN5, SGCG, SHISA9,
SLC12A2, SLC22A23, SLC25A24, SLC25A29, SLC38A10, SLC39A11, SLC39A6, SLC6A14, SLC7A1, SLC7A5, SLF2, SMARCD2, SMG1, SMIM14, SMURF2, SON, SOS2, SPAG9, SPIRE1, SPTAN1, SRGAP1, SRGAP2, SRP72, SRRM2, SRSF3,
SSH2, SSR4, STX6, STXBP5, SUMO2, SUSD6, SVIL, SYNCRIP, TANC2, TBL1XR1, TCERG1, TCF12, THRB, TIMELESS, TKT, TLK2, TLN2, TM7SF3, TMEM64, TMSB10, TMTC3, TOM1L2, TOR1AIP2, TRAM1, TRAP1,
TRIM33, TRIM37, TSEN54, TSPAN13, TTC3, TUBA1B, TUBB4B, TUBD1, TXN2, UBB, UBE2D2, UBE2G1, UBE2H, UBE2M, UBL4A, UBXN4, ULK1, UQCC1, VCP, VDAC1, VMP1, VPS13A, VPS13B, VPS53, WDR11,
WDR43, WDR59, WIPF1, WNK1, WWC1, WWOX, WWP1, XYLT2, YARS1, YME1L1, YWHAG, YWHAQ, YY1, ZFP36L1, ZFR, ZHX3, ZKSCAN1, ZMIZ1, ZNF346, ZNF500, ZNF609, ZNF652, ZNFX1, ZXDC

Down-regulated or lower (499):
FHIT, AMIGO2, TM9SF4, COA1, NGLY1, PRPF6, RSF1, NSD3, NIPSNAP2, ERMP1, FXYD3, WWP2, SLC1A5, MYBL1, NRIP1, CDK4, PAN3, JUP, SOD2, TCEAL4, NEK7, HECW2, TPM4, SMC4, HELZ2,
CLIC4, FDPS, TAPBP, ATXN7L1, APRT, UBAP2, TBC1D1, SYCP2, PKP4, PERP, ILF3, SULF2, RGS12, WWC2, EYA2, PPP2R5C, NIPBL, FNIP2, STK24, POLR3C, RASA2, NRCAM, MYO5C, ANKIB1, XPC,
TMED8, PRCC, LNPK, HERC6, NAA35, ELOF1, FGF12, TLN1, FNDC3A, TMBIM6, CDK5RAP2, KMT5B, MGP, B4GALT1, HDAC8, EEF1B2, EGLN1, MED13L, RPS25, PRKCI, EZR, TRPS1, RPLP1, DOP1B, GNAQ,
COPB2, IGFBP4, LPCAT1, SHLD2, PDSS2, KIAA1671, UBR3, RIGI, SIK3, RPS20, DRC4, SPPL3, CAV1, PHACTR4, CNOT2, ACAP2, RB1CC1, ANKRD11, RFX7, GFRA1, LURAP1L, SCAI, PHIP, ARHGDIA, AMFR,
TPD52, AZIN2, TM9SF2, MALRD1, KNL1, FER, PYDC1, CYFIP1, NUFIP2, SHANK2, SLMAP, CDC42, TTF1, EXOC6B, AGO3, AHSA1, IFI6, SLAIN2, LDLRAD4, STAT1, USP33, ESRP1, BCLAF1, HNRNPU, CHD1,
PRKCA, HNRNPA2B1, OXR1, GLI3, PARD6B, ANKS1B, DNAJC7, IFITM3, RHEB, CHD6, LARP1B, PARD3, CTNNAL1, NOS1AP, ADARB1, CELSR2, PDCD4, TAC4, ZFAND6, TJP2, VCPIP1, RBM4, SPSB1, SYTL4, PMP22,
ACACA, RUNX1, RPL37, ARL6IP6, CCDC125, CPA6, DMTF1, SCD, SMCHD1, SGO2, DDAH1, EPCAM, ZC3HAV1, APBB2, SMG7, H4C3, SIPA1L1, BCAS3, ZNF566, SEMA3C, TET2, ZRANB1, QRICH1, PER2, NCKAP5,
MSMO1, NXN, USP25, SLC24A3, STRN3, GALNT10, NUBPL, XRN1, UBP1, IQGAP1, IRS1, CDK6, HIP1, THBS1, KIAA1958, VAV3, DNMT1, WDHD1, KDM6A, TENM3, SRSF4, MTMR3, TIAM1, UST, GINM1,
JARID2, ADI1, CBX5, TMED10, INPP4B, ABR, BBX, ITCH, IGSF1, PPP4R3B, SFMBT1, RTN4RL1, ZFP64, RPTOR, SH3BP5, COG7, RALY, TGFB2, AGO2, CRADD, LRIF1, PNISR, SYNJ2, ODR4, EXT1,
FKBP15, NCOA1, BMPR2, EMCN, ATRNL1, R3HDM2, NDUFA1, SPNS1, PLOD2, TMBIM4, ARID1B, SACK1H, PCED1B, DCTN4, POGZ, ARID4B, HNRNPC, DST, DNMBP, NUCB1, CD44, NHSL1, SPTSSB, QARS1, CPLANE1,
SP100, MCCC2, BCAS2, MAN1A2, EMP2, ATRX, ZMYND8, FANCC, PPP1R12A, ZNF217, PTPN1, FOXP1, ZNF318, MYO19, RAB2A, PPM1E, MIS18BP1, FBXO11, TET3, SF3B2, C5AR2, MAP3K5, NAALADL2, ENOSF1, TRA2A,
HMGB1, SRRM1, ITPRID2, CCSER1, CCNI, ABAT, TOMM20, PLXDC2, RANBP17, IPO9, NALF1, AHNAK, CHD9, ARIH1, CHD7, PACS1, KPNA6, ABCA5, ABHD3, ELOVL6, VAV2, EPC1, LTAP1, XRCC5, TAF7,
CDC16, DEPTOR, DSPP, EVL, DDHD1, WASL, COPB1, FGGY, EZH2, SLC38A1, PODXL, MBTPS1, SH3RF1, ELAPOR1, TRIM56, MBNL1, RHOBTB3, STC2, SYT1, AHCYL1, WDR6, CLINT1, TRPM7, SH3BGRL, LMNA,
DSTN, PBX3, SERINC1, NMRAL1, FCHSD2, GAN, UBR2, DCAF16, PPP3CB, CCDC150, SIAH2, SFXN2, SYK, IGF1R, ZNF429, BCAS4, GOLGA4, TRIO, UBTD2, TOR1AIP1, IGFBP5, UBE2E1, EPHA4, CSRP1, CCND1,
HS3ST3A1, CDV3, SIN3A, CTCF, THOC7, SMYD3, DDX42, CAND1, SLC25A3, PAWR, SAMD12, NKTR, STAT3, TAOK3, POMP, FLNB, FDFT1, CADPS2, HIF1A, U2SURP, CPSF1, LGALS3BP, TMEM164, FOCAD, NPTN,
WRN, SUGP2, CHD8, BPTF, GATA3, CTNNB1, EEIG2, MAP3K20, HDGFL3, GPR137C, FBXL17, METTL15, ARHGAP11B, EIF2AK2, ZER1, RPS6, RAB31, MAML3, MCM6, FZR1, ITGB1BP1, ZNF331, CBFB, DYM, GREB1,
SINHCAF, MRPL13, SUPT16H, TRIM24, GNB1, PALS2, RPRD2, CRYBG1, SREBF2, CMSS1, GRHL2, SPOPL, ZNRF1, ATP8B1, SMARCC2, VOPP1, ERC1, BST2, UBE2B, SENP1, PUS7, PARP6, GLYR1, DDX17, MNAT1,
OPA3, ZNF638, TUG1, CCDC170, PRPF8, IQANK1, AP3D1, CUL3, MLLT3, HSPB1, BAZ2A, DNAJB6, H2AC6, NCOR1, HIBADH, TBC1D15, CBR4, BRCA2, NCOA2, RCOR1, ARL6IP1, FRMD5, ACBD6, TPT1, OSBPL1A,
HNRNPF, MVD, MECP2, HCFC1, TMEM214, THSD4, ZFHX3, WASHC5, NCOA5, YWHAZ, SDK1, NEBL, SACK1B, PHF3, RPL10A, COBL, ZC3H14, ASH1L, BRIP1, FIRRM, SLC25A21, AREG, PI4KA, LYRM2, AKAP13,
MAGED2, MTMR12, GPHRA, IFT122, TESK2, SPPL2A, GREB1L, ADAM17, PAXIP1, PSMC2, TMPRSS4, CCT6A, RNGTT, YAP1, SLC38A2, NDUFS1, DLG1, COPE, DHRS7B, TPR, IFI27, ASCC3, DHX15, CERS6
